naloxone-5606
Homo sapiens, Harmonizome dataset CMAP Signatures of Differentially Expressed Genes for Small Molecules

Set type: small molecule perturbation
Association: gene-small molecule associations by differential expression of gene following small molecule perturbation
Measurement: gene expression by microarray

Increased expression (99):
POM121L9P, PTAFR, ADGRE1, GSTP1, SPTBN1, GREB1L, SPPL2B, ADAM23, ICOSLG, CDKN2A, SLC30A3, CTSF, PKNOX1, LIN7A, POLL, PAPPA2, ASAP3, EXOSC2, NR2F1, TOR4A, SPEG, CPM, UPK3A, SVEP1, MUC5AC,
ALDOB, POMT2, SPRR2B, SCLY, PFKFB2, TFCP2L1, CDKN1C, INSR, ADAM12, MEGF6, NBL1, GAST, FHL1, XIST, MBD3, KCNIP1, CHI3L1, CFAP69, SEMA4A, BAAT, RAC2, KSR1, BFSP2, SIX3, NR4A2,
GNAO1, NEFL, TRPM2, PHLDB1, ITM2C, TNFRSF25, FOXP3, HFE, KIF13A, PPARD, CIITA, PHF7, ADARB1, BUD31, LRP4, KCNK2, FXYD5, LAMA4, PAX2, CAPN9, GJB3, CARD10, DCAF1, ITGA7, MEP1B,
TAPBP, PIN1P1, SPACA9, SAA3P, CYTH4, IFT27, CD86, CCT8L2, NAG18, KCNC1, UCHL1, VIM, LYVE1, GRIP2, HEY1, HOXA10, GCNT2, NTRK3, RNF208, FRMD4B, PLK3, CASP4, ARHGAP6, LDHB

Decreased expression (99):
- ABCA12 (ATP binding cassette subfamily A member 12)
- ALOX15 (arachidonate 15-lipoxygenase)
- ALPK1 (alpha kinase 1)
- ARID3B (AT-rich interaction domain 3B)
- BTF3P11 (basic transcription factor 3 pseudogene 11)
- C14orf93 (chromosome 14 open reading frame 93)
- C1orf105 (chromosome 1 open reading frame 105)
- C8ORF60
- CAMKMT (calmodulin-lysine N-methyltransferase)
- CBX8 (chromobox 8)
- CFAP44 (cilia and flagella associated protein 44)
- CGREF1 (cell growth regulator with EF-hand domain 1)
- CHST10 (carbohydrate sulfotransferase 10)
- CNKSR1 (connector enhancer of kinase suppressor of Ras 1)
- CNR2 (cannabinoid receptor 2)
- CRIP1 (cysteine rich protein 1)
- CRY2 (cryptochrome circadian regulator 2)
- DDX54 (DEAD-box helicase 54)
- DNAJA4 (DnaJ heat shock protein family (Hsp40) member A4)
- DUSP2 (dual specificity phosphatase 2)
- DYRK3 (dual specificity tyrosine phosphorylation regulated kinase 3)
- DZANK1 (double zinc ribbon and ankyrin repeat domains 1)
- EFNA3 (ephrin A3)
- ELOVL4 (ELOVL fatty acid elongase 4)
- EPN1 (epsin 1)
- FANCC (FA complementation group C)
- FBXL6 (F-box and leucine rich repeat protein 6)
- FKBP1B (FKBP prolyl isomerase 1B)
- FOXN2 (forkhead box N2)
- FRK (fyn related Src family tyrosine kinase)
- FSD1 (fibronectin type III and SPRY domain containing 1)
- GBP2 (guanylate binding protein 2)
- GFI1 (growth factor independent 1 transcriptional repressor)
- GPR3 (G protein-coupled receptor 3)
- GRPR (gastrin releasing peptide receptor)
- GUSBP3 (GUSB pseudogene 3)
- H4C5 (H4 clustered histone 5)
- HERC5 (HECT and RLD domain containing E3 ubiquitin protein ligase 5)
- HOXB2 (homeobox B2)
- HS1BP3 (HCLS1 binding protein 3)
- INO80D (INO80 complex subunit D)
- IREB2 (iron responsive element binding protein 2)
- ITGA3 (integrin subunit alpha 3)
- KIAA0894
- KLF2 (KLF transcription factor 2)
- LAMP3 (lysosome associated membrane protein 3)
- LINC00597 (long independently transcribed non-coding RNA 597)
- LOXL3 (lysyl oxidase like 3)
- LRCH1 (leucine rich repeats and calponin homology domain containing 1)
- LRP2 (LDL receptor related protein 2)
- LRP5L (LDL receptor related protein 5 like (pseudogene))
- MAB21L4 (mab-21 like 4)
- MPP3 (MAGUK p55 scaffold protein 3)
- MTHFD2L (methylenetetrahydrofolate dehydrogenase (NADP+ dependent) 2 like)
- MYL12A (myosin light chain 12A)
- NALF1 (NALCN channel auxiliary factor 1)
- NT5E (5'-nucleotidase ecto)
- OR7E47P (olfactory receptor family 7 subfamily E member 47 pseudogene)
- PDE6B (phosphodiesterase 6B)
- PIP5K1C (phosphatidylinositol-4-phosphate 5-kinase type 1 gamma)
- PRRG4 (proline rich and Gla domain 4)
- PRSS22 (serine protease 22)
- QPCTL (glutaminyl-peptide cyclotransferase like)
- RAB3D (RAB3D, member RAS oncogene family)
- RASSF8 (Ras association domain family member 8)
- REM1 (RRAD and GEM like GTPase 1)
- RFXAP (regulatory factor X associated protein)
- RNF39 (ring finger protein 39)
- RPGR (retinitis pigmentosa GTPase regulator)
- RPL10L (ribosomal protein L10 like)
- RPL23AP32 (ribosomal protein L23a pseudogene 32)
- S100A2 (S100 calcium binding protein A2)
- SAYSD1 (SAYSVFN motif domain containing 1)
- SEMA4D (semaphorin 4D)
- SENP7 (SUMO specific peptidase 7)
- SLC3A1 (solute carrier family 3 member 1)
- SLC47A1 (solute carrier family 47 member 1)
- SLC7A2 (solute carrier family 7 member 2)
- STIM1 (stromal interaction molecule 1)
- STRA6 (signaling receptor and transporter of retinol STRA6)
- STX1A (syntaxin 1A)
- SYNC (syncoilin, intermediate filament protein)
- TFAP4 (transcription factor AP-4)
- THBS3 (thrombospondin 3)
- THNSL2 (threonine synthase like 2)
- TM6SF1 (transmembrane 6 superfamily member 1)
- TPCN1 (two pore segment channel 1)
- TRAPPC14 (trafficking protein particle complex subunit 14)
- TRIM36 (tripartite motif containing 36)
- TRPC5 (transient receptor potential cation channel subfamily C member 5)
- TSGA10 (testis specific 10)
- UBXN6 (UBX domain protein 6)
- VEZT (vezatin, adherens junctions transmembrane protein)
- XDH (xanthine dehydrogenase)
- ZBTB44 (zinc finger and BTB domain containing 44)
- ZBTB6 (zinc finger and BTB domain containing 6)
- ZNF141 (zinc finger protein 141)
- ZNF750 (zinc finger protein 750)
- ZNF862 (zinc finger protein 862)
